Organism: Homo sapiens
Source: Enrichr library L1000 Kinase and GPCR Perturbations
Set type: genes differentially expressed after knockdown, knockout, mutation or overexpression of the named gene
Resource: https://clue.io/

Up-regulated or higher (300):
AAK1, AAMDC, ACBD4, ACTR3, ACVRL1, ADAMTSL4, ADCK2, ADCY1, ADK, AFF4, ALDOC, ANKFY1, ANKMY1, ANKZF1, ANXA11, AP5Z1, ARF1, ARHGAP1, ART1, ASAP2, ATF7, ATG5, ATN1, AVPR1B, BCL2,
BCL7C, BCL9, BET1L, BMP8A, BTF3, C10orf95, C14ORF56, C2CD2L, CARD8, CBX8, CCDC87, CCNP, CD2AP, CDK6, CDX1, CENPA, CEP164, CGGBP1, CLDN14, CLIC4, CNIH1, COX10, COX7A1, CRCP, CSTA,
CTLA4, CTNNAL1, CWC25, DAG1, DBNDD1, DCAF4, DCAKD, DCLK2, DDA1, DEF6, DGKQ, DHX9, DIPK2B, DKFZP434A062, DLAT, DLGAP1, DNAAF1, DNAH2, DNAJA2, DNPH1, DROSHA, EDN2, EEF2KMT, EEIG1, EFCAB14,
EIF2AK1, EIF3A, EIF3J, EIF4G2, EPHA1, EPHB3, ETV1, EVL, FBXL8, FH, FLJ20712, FOSB, FOXB1, FUT7, GABRG2, GEMIN7, GGA3, GNB5, GPR75, GPT, GRIN2A, GRIN2C, GTF2H4, GUCY1A2, GVINP1,
H2AC18, HEPH, HES2, HIC2, HLA-DMA, HMMR, HNF4A, HOXB13, HOXD9, HS6ST1, HTR1D, IFT38, IGFBP2, IKZF4, IL27RA, IL7, ILF3, INCENP, INE1, INSL5, ITFG2, IVD, KANSL3, KCNC3, KCNK13,
KIAA0509, KIDINS220, KRT38, LARP4, LINC03124, LMTK2, LOC100129361, LOC100130741, LOC100131532, LOC100287590, LOC220077, LRRC1, LRRC36, LSS, LUZP2, LZTS1, MAP2K7, MAP3K14, MAP3K4, MAPKAPK5, MATN1, MBTPS1, MC3R, MCM3AP, MECOM,
MINDY2, MIP, MRGBP, MRM2, MRNIP, MRPS16, MSH3, MT4, MTMR12, MUC3B, MUSK, MYBBP1A, MYCNOS, MYEF2, MYL5, NET1, NEURL1, NEUROG1, NFYC, NKX2-5, NPHS2, NPM1, NR2C2, NRF1, NRIP2,
NRP2, NSL1, NUDT13, NXPH4, NXT2, ODF2, OGFOD1, OSBPL7, OXCT1, OXSR1, P2RX3, PAN2, PANK2, PAPOLA, PARP16, PDAP1, PDGFRB, PDPR, PGP, PHLDB1, PKNOX2, PLCH2, PLEKHJ1, PLPBP, PLXDC1,
PML, PMS2P2, PMS2P3, PMS2P5, POLR2E, POLRMT, POTEKP, PPARA, PPM1F, PPP6C, PRDM12, PRICKLE3, PRKAG2, PSD4, PTGDR, PTPN21, PTPN9, PTPRS, PVT1, RAB7A, RDX, RECQL5, RELA, RFC2, RFPL2,
RFWD3, RIN3, RLBP1, RNASET2, RNPS1, RPS2P45, RRP12, SAMD9, SCN2B, SENP3, SERBP1, SFI1, SIGMAR1, SIK3, SLC12A4, SLC1A4, SLC1A5, SLC25A10, SLC25A40, SLC35D1, SLC39A9, SLC3A2, SLC8B1, SPACA1, SPATA1,
SPINK4, SPPL2B, SPTLC2, SRSF10, SS18, STAG2, TAAR5, TAOK2, TBCD, TBX1, TBX5, TCP10L, TECR, THAP7, THRAP3, TLE5, TMEM185B, TNFRSF13B, TNFRSF1B, TNR, TNXB, TP53, TPCN1, TRIM3, TRIO,
TUBA3C, TUBGCP2, UBAP2L, UBE2G2, UBE2L6, UBP1, UBTF, UFD1, UMPS, USP9X, VPS53, WIZ, WWC1, XAB2, XPO1, XRCC5, XYLT2, ZDHHC3, ZFYVE9, ZIC4, ZMAT5, ZNF280B, ZNF446, ZNF669, ZSCAN12

Down-regulated or lower (300):
PCDHA6, LYZ, KLHL18, CRYM, FBXO11, CCDC177, SAP18, PEX3, KIR2DS5, GTF3C4, MIER2, RPL27, RAB40AL, CFAP70, SFSWAP, MGAT3, HACD3, KLHL29, SNX4, PJA1, NIN, NCSTN, VIM, PJA2, CD52,
TUFM, DRICH1, TCN2, THUMPD2, SNX1, CRYZ, OR7E19P, PFDN1, GPAA1, ZNF257, TXNRD1, CD6, HLA-G, DNMT1, AZU1, GNRHR, TNK2, EXTL1, CCIN, TNP2, GPR137B, THRB, CMA1, ZBP1, TTC39A,
GLI2, HOXB8, UBE2A, ADCY9, APBB3, IGSF9B, ZNF391, GPR32, MYO10, CLPS, RABIF, MICU1, EHHADH, TACR3, GFOD2, ADGRG6, BPY2, PLEKHG6, TP53AIP1, DTNB, SECISBP2, MASP1, ATG13, GLP2R, CFAP74,
NTN1, OLA1, MRPS14, RPL5, UTP25, RANBP6, BCAR3, CALB2, KDM4D, LSM3, TPT1, FER, PRM2, MCTP1, KDM5B, MSRB1, GPR161, ZBTB18, AMOT, SLC6A2, RGP1, RNF185, PRM1, MAGEC3, ANKRD26,
PSMD14, KCND1, MIA2, RBMXL2, OBSCN, BMX, GCHFR, RND3, ARID1A, RGCC, EGLN3, SLC15A1, SPP2, GPR87, ZHX3, N4BP2L1, TBCB, MAPK1IP1L, HMGB1, SLC28A3, FBXO5, GCKR, CCDC25, ASGR1, GTF2H2B,
RXFP3, ANAPC13, CSRP1, PHEX, CLEC1A, S1PR2, PRPS1L1, CETN1, ACOX3, CRHR1, PCMT1, DICER1, CAPN6, RAB3GAP2, SNTG2, ACVR1B, KIAA0408, LOC282997, DOP1A, INTS7, GRN, PPAN, MUC8, RPLP0, CHRND,
PPIEL, PIK3R2, GALNT6, PRX, TUBB1, EXO5, ODAD2, CDH13, NUDT7, PLAA, STX3, MYCN, MYCT1, ADGRE2, DPH2, AATF, PSMD2, RAB30, TRPC2, KIR2DL5A, PIKFYVE, H2BC13, ADGRE3, GNS, TAS2R7,
SIRT4, PBOV1, DDX47, JPH2, MTRF1, AGPAT3, EPAS1, ZFC3H1, SLC3A1, ABT1, TUBGCP3, TFIP11, CDC34, CD33, GAL, NUP58, SPACA9, PDK2, ACTG1, NUP54, SNX27, SIGLEC9, XPA, NPBWR2, HNRNPK,
ITSN1, RBMY2FP, SNX13, ARHGEF12, ACVR2B, PLOD2, PIWIL1, ZNF613, KNTC1, DGAT1, ACAT1, ACTR8, PTGER1, LUZP4, LOC441601, CDC27, SHH, DKFZP586I1420, FANCL, DUSP13B, MUM1, FBXO22, ABCG5, CTBP1, POLR2I,
FBXO9, SERPINE1, GNAT3, TFAP2B, LAPTM5, PROSER1, KRT83, CENPC, IGF2BP3, ALAS1, MAPRE3, NT5DC3, AVPR1A, SOCS7, LIPG, MTCH1, RUFY3, NPHP4, CYP7B1, UBA7, SCN4A, PGK2, GSG1, PHF20L1, CASP1,
IER3, PCCB, TUBBP5, TUSC3, F10, NRIP3, JAK2, EDA, CABP5, RPS27, ARHGEF6, TMEM53, DVL3, SIX5, CCR8, UBXN6, ETFDH, BTNL2, BMP4, NRXN3, CA5B, RBM34, AARSD1, PCBP2, FABP2,
COASY, DNAJC8, LEFTY2, DNAJB14, NHLH1, ZC3H14, RGN, SMARCA4, NTSR1, NRDE2, SPTA1, KRT7, DHX29, GLMN, ALOXE3, PGAM2, TTLL4, GCM1, MLLT1, SUPT20H, EMILIN2, KBTBD4, ADAMTS7, TMED1, HSD17B14

Gene list: MRGPRX2 knockdown 96h HCC515
